Organism: Homo sapiens
Source: Harmonizome dataset Tahoe Therapeutics Tahoe 100M Perturbation Atlas
Set type: drug perturbation
Association: gene-drug perturbation associations by differential expression of gene following drug perturbation
Measurement: gene expression by RNA-seq

Increased expression (100):
AKAP12 GRAMD1B MCL1 THSD4 YBX3 SYNE2 ITPR2 TXNRD1 HSP90AB1 RAD51B TANC2 SMAD3 EIF2AK2 PITPNC1 VIM TPM3 ERRFI1 MT2A STAT1 EML4 MACF1 PDE4D IGF1R SEMA4B CCNL1
HNRNPA1 IMMP2L OSMR HMGA2 STAT3 CSDE1 PARP14 PDE10A TPM4 RIMS2 FMNL2 SIPA1L1 ITGA2 ENO1 NTSR1 LDHA EEF2 WWOX DENND5B SLC2A3 DSPP EIF4G3 PDE4B NCOA7 HNRNPA2B1
PHF21A KRT18 MYH9 BASP1 PTPRN2 DIAPH2 BIRC3 FNDC3B TFPI PLEC RNF213 RERE AHNAK DCBLD2 CLIP1 BMERB1 VCL DYNC1H1 B2M MDGA2 SUPT3H SVIL IFI6 ERBIN SMURF2
ERC1 BICD1 TIPARP VMP1 DST KRT8 RASSF8 WWTR1 KCNMA1 CDC42BPA CDCP1 STC1 AFF3 UBTF ITSN1 TMSB10 TCIM PRKCE ICAM1 AP1S3 YWHAE CLDN1 RLIM ANO6 RIGI

Decreased expression (100):
- GAPDH (glyceraldehyde-3-phosphate dehydrogenase)
- TFPI2 (tissue factor pathway inhibitor 2)
- CAMTA1 (calmodulin binding transcription activator 1)
- HSP90B1 (heat shock protein 90 beta family member 1)
- RPS2 (ribosomal protein S2)
- SEPTIN7 (septin 7)
- NPM1 (nucleophosmin 1)
- KDM3A (lysine demethylase 3A)
- PTMA (prothymosin alpha)
- RTN4 (reticulon 4)
- CLTC (clathrin heavy chain)
- PHIP (PHIP subunit of CUL4-Ring ligase complex)
- TRIO (trio Rho guanine nucleotide exchange factor)
- NIPBL (NIPBL cohesin loading factor)
- EEF1A1 (eukaryotic translation elongation factor 1 alpha 1)
- HSPA5 (heat shock protein family A (Hsp70) member 5)
- RBM39 (RNA binding motif protein 39)
- PPFIA1 (PPFI scaffold protein A1)
- AP2B1 (adaptor related protein complex 2 subunit beta 1)
- TAF1D (TATA-box binding protein associated factor, RNA polymerase I subunit D)
- TOP2A (DNA topoisomerase II alpha)
- TFG (trafficking from ER to golgi regulator)
- RPS15 (ribosomal protein S15)
- GOLGA4 (golgin A4)
- NUFIP2 (nuclear FMR1 interacting protein 2)
- MORF4L2 (mortality factor 4 like 2)
- ANKRD12 (ankyrin repeat domain 12)
- CAPZA1 (capping actin protein of muscle Z-line subunit alpha 1)
- NOP58 (NOP58 ribonucleoprotein)
- GOLT1B (golgi transport 1B)
- CCND2 (cyclin D2)
- KTN1 (kinectin 1)
- WDR45B (WD repeat domain 45B)
- MIS18BP1 (MIS18 binding protein 1)
- RB1CC1 (RB1 inducible coiled-coil 1)
- PUM2 (pumilio RNA binding family member 2)
- POLR2A (RNA polymerase II subunit A)
- SETD5 (SET domain containing 5)
- CSE1L (chromosome segregation 1 like)
- NUP153 (nucleoporin 153)
- SMCHD1 (structural maintenance of chromosomes flexible hinge domain containing 1)
- RSRC2 (arginine and serine rich coiled-coil 2)
- RPL9 (ribosomal protein L9)
- IGF2 (insulin like growth factor 2)
- ESYT2 (extended synaptotagmin 2)
- ARID2 (AT-rich interaction domain 2)
- PCBP2 (poly(rC) binding protein 2)
- ATP5F1B (ATP synthase F1 subunit beta)
- BIRC6 (baculoviral IAP repeat containing 6)
- CMSS1 (cms1 ribosomal small subunit homolog)
- CKAP5 (cytoskeleton associated protein 5)
- TAX1BP1 (Tax1 binding protein 1)
- CEP192 (centrosomal protein 192)
- PRRC2C (proline rich coiled-coil 2C)
- ACTG1 (actin gamma 1)
- WSB1 (WD repeat and SOCS box containing 1)
- RLF (RLF zinc finger)
- RPL5 (ribosomal protein L5)
- SMC4 (structural maintenance of chromosomes 4)
- WDPCP (WD repeat containing planar cell polarity effector)
- PRP4K (pre-mRNA processing factor kinase PRP4K)
- BUB1 (BUB1 mitotic checkpoint serine/threonine kinase)
- TRPC4AP (transient receptor potential cation channel subfamily C member 4 associated protein)
- H1-0 (H1.0 linker histone)
- RPL37A (ribosomal protein L37a)
- ZC3H15 (zinc finger CCCH-type containing 15)
- SRP72 (signal recognition particle 72)
- RBM33 (RNA binding motif protein 33)
- HELZ (helicase with zinc finger)
- TAB2 (TGF-beta activated kinase 1 (MAP3K7) binding protein 2)
- MKI67 (marker of proliferation Ki-67)
- MAP3K2 (mitogen-activated protein kinase kinase kinase 2)
- NFAT5 (nuclear factor of activated T cells 5)
- RPL38 (ribosomal protein L38)
- WNK1 (WNK lysine deficient protein kinase 1)
- RPL12 (ribosomal protein L12)
- ARL6IP1 (ARL6 interacting reticulophagy regulator 1)
- AVL9 (AVL9 cell migration associated)
- RECQL (RecQ like helicase)
- NBAS (NBAS subunit of NRZ tethering complex)
- RPL26 (ribosomal protein L26)
- EIF5B (eukaryotic translation initiation factor 5B)
- KMT2E (lysine methyltransferase 2E (inactive))
- SPAG9 (sperm associated antigen 9)
- EMSY (EMSY transcriptional repressor, BRCA2 interacting)
- PPP3R1 (protein phosphatase 3 regulatory subunit B, alpha)
- TMEM263 (transmembrane protein 263)
- SCAF11 (SR-related CTD associated factor 11)
- SBNO1 (strawberry notch homolog 1)
- NAP1L1 (nucleosome assembly protein 1 like 1)
- PABPC1 (poly(A) binding protein cytoplasmic 1)
- THOC1 (THO complex subunit 1)
- DPM1 (dolichyl-phosphate mannosyltransferase subunit 1, catalytic)
- COPA (coat protein complex I subunit alpha)
- RPS12 (ribosomal protein S12)
- OLA1 (Obg like ATPase 1)
- RASA2 (RAS p21 protein activator 2)
- RAB1A (RAB1A, member RAS oncogene family)
- ARIH1 (ariadne RBR E3 ubiquitin protein ligase 1)
- QKI (QKI, KH domain containing RNA binding)

Gene set: Vitamin K4_NCI-H23
Vitamin K4 perturbation in NCI-H23 cell line (Tahoe Therapeutics)
